# BRD-K36382446

Organism: Homo sapiens
Source: Harmonizome dataset LINCS L1000 CMAP Chemical Perturbation Consensus Signatures
Set type: small molecule perturbation
Association: gene-small molecule associations by differential expression of gene following small molecule perturbation
Measurement: gene expression by L1000 assay

Increased expression (169):
ADSL, TFB1M, AP3S1, AGPAT5, RABEPK, FKBP5, NPY, RPP40, GPC5, RB1, TEX13A, F2RL1, SNHG20, CRCP, PGM5, ARSF, PRR34, TNFRSF11A, NTAQ1, MRPL39, COX5A, RFC3, SGCE, RGS19, PLA2G5,
ACP1, EFR3A, MYBPC1, SLC25A32, PCDH8, ATP5MC3, GET3, ELOC, MRPL57, PSMG1, LSP1, ACOT8, SAMD4A, EPCIP, DDA1, TGFB2, PTCD3, MCAT, AZIN1, APEX1, CTNNAL1, GRPEL1, PXMP4, NDUFB3, OGG1,
MDM4, DSCC1, IL18, OR2H2, LYL1, RAD54B, SARDH, BZW2, TCP10L, COQ6, PDLIM3, KCNIP1, EMC8, SKP1, PLS3, LGALS1, MAPKAPK3, QTGAL, CYC1, PIGH, RMDN1, FABP5, ZC3H15, SSBP1, TIMM10,
HOPX, GUSBP3, TBX10, AIF1, SNRPB, ACAT2, C19orf53, SEPTIN10, PNMA2, ATP5F1C, SLIRP, TIGAR, APRT, HABP4, ANKRD1, METTL5, DSTN, RAB40AL, PRELID3B, ELOVL2, MYCNOS, GNB1L, UQCR10, RLBP1, PSMA5,
MPV17, ANXA3, PGK1, SNRPE, AHCY, DARS1, POU3F2, CYP46A1, NECTIN3, EXOSC5, ATAD2, PNO1, MRPL33, AQP4, WDR12, RNASEH2A, B4GALT6, PLN, JPT1, PRSS3, TYROBP, TOMM22, DNAH17, MRPL19, GINS1,
ZNF706, BCAT1, AMZ2, GEMIN6, KLHL4, TPM4, NEUROD6, RAB5IF, MDH1, PMS2P3, ZNF669, SPIDR, APOC2, OLA1, MRPS11, H1-3, NR2E1, GLRX3, CPVL, FNDC4, CHRNA6, INTS13, RNF115, PDZD2, BCAP29,
ABO, GGTLC2, FASTKD3, MRPL42, POLE2, FAM216A, UCHL3, UBE2E1, CYRIB, ANGPT4, ST3GAL5, CD300A, RPL26L1, SYNDIG1, MSR1, CCNC, GAP43, HOXD13, SCIN

Decreased expression (242):
RBM6 CTCF ABCF1 TXLNA RBM5 LUC7L RBM10 ERCC5 GOLGA3 DHX8 NASP POU2AF1 KAT5 CLASRP PIM2 FNBP4 RETREG3 RRBP1 USP47 OS9 HCFC1 CHMP7 NMT1 TNPO3 SRRM2
CCS SSRP1 PLAA CTC1 ACADVL CHD8 COL15A1 FANCG DHX16 SRSF4 SF3B2 EDC4 LAX1 NXF1 CDK11A ZNF672 ACTR1A DHX38 GOLGB1 NUCB2 RBM23 DCAF1 VPS39 DPF2 PRKAB1
ARFGAP2 SERPINH1 KBTBD4 SAFB CDK5RAP3 GAS6 MARK3 ARAF SETD2 PHF8 HLA-F SON WDR6 ZBTB17 SELENBP1 AFTPH C14orf93 ZCCHC8 SART1 SEC16A ZBTB39 ARHGEF2 TERF2IP IL6 TP53BP1
ESYT1 MTHFSD PIK3CB POU6F1 MSL2 NCBP3 EXT2 HNRNPA1 NUMA1 RXRB MAN2C1 DENND4B TOR3A MDC1 TMEM39B KMT5B B4GALT3 SPAG7 NUP50 C2 ZNF24 YARS1 SLC35B1 DNAI2 GTF2H4
PSMD3 SETD1B ZC3HAV1 PPP2R1B FXR2 MASP2 VOPP1 FOSB HMGCL HLX TSC22D1 JAK1 CUL9 SNRNP70 INPP5B BAZ1B GCC1 PRAF2 FTH1 CASC3 ATG13 TAPBP CCNI TRIM26 SKIC2
PI4KB OSBP PHGDH ZNF75D MIER2 GBP2 SELP PBX2P1 CHERP TAF5 KDM7A HLA-C GNL2 ZRSR2 NUCKS1 ILRUN PGAP3 ST7 ZNF671 PCK2 KLC1 KHDRBS1 SYF2 GCN1 FAM50A
CUL7 RBPJ GSDMB UBA7 FUS ZNF212 AMT RESF1 HSP90AB1 USP21 DERL2 PATZ1 BMS1 CHST1 XBP1 ZSWIM8 SEC61A1 RBM15 ZNF318 ATP2C1 BTN3A1 VCP DYRK1A CYTIP IL23A
GON4L BTN2A1 UBE2Z POLR2A RBM14 BTN3A2 GYS2 SUN2 VPS52 TIMELESS ICMT GPR107 YLPM1 TAF15 SPAG5 SEC24C KAT6A SLC22A1 ATAD2B GBF1 BRD2 AGO1 ALMS1 MAP3K4 STAT6
TOB2 RING1 STK38 ACIN1 TULP4 DCTN5 MARS1 MCM3AP DHRS3 BTN3A3 TBC1D17 EML2 INTS15 TMEM214 ZNF768 GLG1 TPPP3 CDK5RAP2 BPGM TRIM68 PLCD1 ECHDC2 BAG6 FBXW4 UBE2C
CENPC WDR13 AARS1 MKRN1 HARS2 EZH1 SLTM BSCL2 SLC2A3 CEP164 DDAH2 CFAP45 B9D2 RUBCN DCAF8 MFN2 CDK10
